CPC010 HEPG2 6H-BRD-K99582188-10.0
Homo sapiens, Enrichr library LINCS L1000 Chem Pert

Set type: genes differentially expressed after treatment with a drug or compound
Resource: https://clue.io/

Up-regulated or higher (120):
- IL12A (interleukin 12A)
- WNT7A (Wnt family member 7A)
- PPID (peptidylprolyl isomerase D)
- RASGRF1 (Ras protein specific guanine nucleotide releasing factor 1)
- TALDO1 (transaldolase 1)
- NPAS2 (neuronal PAS domain protein 2)
- HAVCR1 (hepatitis A virus cellular receptor 1)
- NALF2 (NALCN channel auxiliary factor 2)
- ITPR1 (inositol 1,4,5-trisphosphate receptor type 1)
- ATAD2 (ATPase family AAA domain containing 2)
- CEP76 (centrosomal protein 76)
- CALHM2 (calcium homeostasis modulator family member 2)
- EDA2R (ectodysplasin A2 receptor)
- HMGA2 (high mobility group AT-hook 2)
- CAPN10 (calpain 10)
- ALPK1 (alpha kinase 1)
- CEP72 (centrosomal protein 72)
- NSUN6 (NOP2/Sun RNA methyltransferase 6)
- TRMT5 (tRNA methyltransferase 5)
- BMP10 (bone morphogenetic protein 10)
- RPA1 (replication protein A1)
- RREB1 (ras responsive element binding protein 1)
- KAT8 (lysine acetyltransferase 8)
- ATXN2L (ataxin 2 like)
- CLN8 (CLN8 transmembrane ER and ERGIC protein)
- NR0B1 (nuclear receptor subfamily 0 group B member 1)
- OGT (O-linked N-acetylglucosamine (GlcNAc) transferase)
- PRPF18 (pre-mRNA processing factor 18)
- NPEPL1 (aminopeptidase like 1)
- MPP3 (MAGUK p55 scaffold protein 3)
- HMOX1 (heme oxygenase 1)
- SLC14A2 (solute carrier family 14 member 2)
- IL16 (interleukin 16)
- DTNB (dystrobrevin beta)
- SUB1 (SUB1 regulator of transcription)
- PPP1R14B (protein phosphatase 1 regulatory inhibitor subunit 14B)
- IQCH (IQ motif containing H)
- DDX31 (DEAD-box helicase 31)
- EPOR (erythropoietin receptor)
- HDAC6 (histone deacetylase 6)
- NTRK2 (neurotrophic receptor tyrosine kinase 2)
- NRXN2 (neurexin 2)
- KIF5C (kinesin family member 5C)
- KRT6A (keratin 6A)
- ALX3 (ALX homeobox 3)
- HSPG2 (heparan sulfate proteoglycan 2)
- TBC1D1 (TBC1 domain family member 1)
- ABR (ABR activator of RhoGEF and GTPase)
- DCAF11 (DDB1 and CUL4 associated factor 11)
- PPP1R13L (protein phosphatase 1 regulatory subunit 13 like)
- DLEC1 (DLEC1 cilia and flagella associated protein)
- NHLRC2 (NHL repeat containing 2)
- CLDN15 (claudin 15)
- C1orf35 (chromosome 1 open reading frame 35)
- TSKU (tsukushi, small leucine rich proteoglycan)
- ZBTB24 (zinc finger and BTB domain containing 24)
- FAM120A (family with sequence similarity 120 member A)
- CYLD (CYLD lysine 63 deubiquitinase)
- ID4 (inhibitor of DNA binding 4)
- COL4A3 (collagen type IV alpha 3 chain)
- PCNA (proliferating cell nuclear antigen)
- CUL9 (cullin 9)
- ARIH1 (ariadne RBR E3 ubiquitin protein ligase 1)
- NCAPD2 (non-SMC condensin I complex subunit D2)
- PKLR (pyruvate kinase L/R)
- PRAMEF11 (PRAME family member 11)
- HTR5A (5-hydroxytryptamine receptor 5A)
- LAMP2 (lysosome associated membrane protein 2)
- REEP5 (receptor accessory protein 5)
- DTX2 (deltex E3 ubiquitin ligase 2)
- GABPB1 (GA binding protein transcription factor subunit beta 1)
- NOL3 (nucleolar protein 3)
- IQCC (IQ motif containing C)
- JPT2 (Jupiter microtubule associated homolog 2)
- ALDH3A2 (aldehyde dehydrogenase 3 family member A2)
- ZNF148 (zinc finger protein 148)
- TANC2 (tetratricopeptide repeat, ankyrin repeat and coiled-coil containing 2)
- NQO2 (N-ribosyldihydronicotinamide:quinone dehydrogenase 2)
- PPP1CA (protein phosphatase 1 catalytic subunit alpha)
- ID3 (inhibitor of DNA binding 3)
- KCNQ2 (potassium voltage-gated channel subfamily Q member 2)
- NPTN (neuroplastin)
- PSG1 (pregnancy specific beta-1-glycoprotein 1)
- NOX1 (NADPH oxidase 1)
- ZFAND5 (zinc finger AN1-type containing 5)
- ERG (ETS transcription factor ERG)
- CALU (calumenin)
- APBA1 (amyloid beta precursor protein binding family A member 1)
- PAX8 (paired box 8)
- ASAP2 (ArfGAP with SH3 domain, ankyrin repeat and PH domain 2)
- MAP7 (microtubule associated protein 7)
- ATP5F1D (ATP synthase F1 subunit delta)
- SMYD3 (SET and MYND domain containing 3)
- CARMIL1 (capping protein regulator and myosin 1 linker 1)
- ATP2B3 (ATPase plasma membrane Ca2+ transporting 3)
- AAK1 (AP2 associated kinase 1)
- PPIB (peptidylprolyl isomerase B)
- ENDOU (endonuclease, poly(U) specific)
- NR0B2 (nuclear receptor subfamily 0 group B member 2)
- GTF3C2 (general transcription factor IIIC subunit 2)
- HACL2 (2-hydroxyacyl-CoA lyase 2)
- MTMR1 (myotubularin related protein 1)
- WSB2 (WD repeat and SOCS box containing 2)
- REEP4 (receptor accessory protein 4)
- RPL18 (ribosomal protein L18)
- PATJ (PATJ crumbs cell polarity complex component)
- TAF6 (TATA-box binding protein associated factor 6)
- NOX4 (NADPH oxidase 4)
- CYP51A1 (cytochrome P450 family 51 subfamily A member 1)
- PTPN13 (protein tyrosine phosphatase non-receptor type 13)
- SLC5A6 (solute carrier family 5 member 6)
- DMWD (DM1 locus, WD repeat containing)
- CREB1 (cAMP responsive element binding protein 1)
- PPP1CC (protein phosphatase 1 catalytic subunit gamma)
- CEP131 (centrosomal protein 131)
- IFNW1 (interferon omega 1)
- LAP3 (leucine aminopeptidase 3)
- ZWILCH (zwilch kinetochore protein)
- KLHL26 (kelch like family member 26)
- TAX1BP1 (Tax1 binding protein 1)

Down-regulated or lower (73):
- ISL1 (ISL LIM homeobox 1)
- CDHR1 (cadherin related family member 1)
- RAB27A (RAB27A, member RAS oncogene family)
- RPN1 (ribophorin I)
- NMT1 (N-myristoyltransferase 1)
- ARTN (artemin)
- HROB (homologous recombination factor with OB-fold)
- ZNF287 (zinc finger protein 287)
- H2AC11 (H2A clustered histone 11)
- GCNT3 (glucosaminyl (N-acetyl) transferase 3, mucin type)
- ARHGAP25 (Rho GTPase activating protein 25)
- ASMT (acetylserotonin O-methyltransferase)
- DNAJC9 (DnaJ heat shock protein family (Hsp40) member C9)
- CIAO3 (cytosolic iron-sulfur assembly component 3)
- CDH2 (cadherin 2)
- C6orf62 (chromosome 6 open reading frame 62)
- CD81 (CD81 molecule)
- CCR1 (C-C motif chemokine receptor 1)
- BCL2 (BCL2 apoptosis regulator)
- BTC (betacellulin)
- CASKIN2 (CASK interacting protein 2)
- ARHGEF7 (Rho guanine nucleotide exchange factor 7)
- NTRK2 (neurotrophic receptor tyrosine kinase 2)
- CRB1 (crumbs cell polarity complex component 1)
- NR1I2 (nuclear receptor subfamily 1 group I member 2)
- ANKRD12 (ankyrin repeat domain 12)
- DR1 (down-regulator of transcription 1)
- IFNA2 (interferon alpha 2)
- GBE1 (1,4-alpha-glucan branching enzyme 1)
- CD58 (CD58 molecule)
- BLOC1S1 (biogenesis of lysosomal organelles complex 1 subunit 1)
- CD7 (CD7 molecule)
- CPNE1 (copine 1)
- CYP1A1 (cytochrome P450 family 1 subfamily A member 1)
- ADGRB1 (adhesion G protein-coupled receptor B1)
- FRMD8 (FERM domain containing 8)
- PIK3R4 (phosphoinositide-3-kinase regulatory subunit 4)
- BAD (BCL2 associated agonist of cell death)
- ATRX (ATRX chromatin remodeler)
- DRD5 (dopamine receptor D5)
- GRK3 (G protein-coupled receptor kinase 3)
- CAPRIN1 (cell cycle associated protein 1)
- ELF1 (E74 like ETS transcription factor 1)
- ABHD5 (abhydrolase domain containing 5, lysophosphatidic acid acyltransferase)
- EGFR (epidermal growth factor receptor)
- CLN3 (CLN3 lysosomal/endosomal transmembrane protein, battenin)
- PLK1 (polo like kinase 1)
- BNC2 (basonuclin zinc finger protein 2)
- AKR1C1 (aldo-keto reductase family 1 member C1)
- EID1 (EP300 interacting inhibitor of differentiation 1)
- MELK (maternal embryonic leucine zipper kinase)
- ERG (ETS transcription factor ERG)
- GNPDA1 (glucosamine-6-phosphate deaminase 1)
- BUB1 (BUB1 mitotic checkpoint serine/threonine kinase)
- LINC00588 (long independently transcribed non-coding RNA 588)
- GINS3 (GINS complex subunit 3)
- ADCY2 (adenylate cyclase 2)
- CAPNS1 (calpain small subunit 1)
- PKIG (cAMP-dependent protein kinase inhibitor gamma)
- ZNF821 (zinc finger protein 821)
- ATG12 (autophagy related 12)
- ATP6V0E1 (ATPase H+ transporting V0 subunit e1)
- BABAM2 (BRISC and BRCA1 A complex member 2)
- OXCT1 (3-oxoacid CoA-transferase 1)
- ATXN7L1 (ataxin 7 like 1)
- DDR1 (discoidin domain receptor tyrosine kinase 1)
- DNAJB5 (DnaJ heat shock protein family (Hsp40) member B5)
- RAB11FIP2 (RAB11 family interacting protein 2)
- ESS2 (ess-2 spliceosome associated protein)
- TIMM17B (translocase of inner mitochondrial membrane 17B)
- EP300 (EP300 lysine acetyltransferase)
- BAHD1 (bromo adjacent homology domain containing 1)
- CASP7 (caspase 7)
